CRCGN015_MCF10A.TP53.M_24H:D11
Homo sapiens, Harmonizome dataset Carcinogenome Chemical Perturbation Carcinogenicity Signatures

metronidazole 34.5 um perturbation at 24 h in MCF10A.TP53.M (Carcinogenome)

Set type: small molecule perturbation
Association: gene-small molecule perturbation associations by differential expression of gene following small molecule perturbation
Measurement: gene expression by L1000 assay

Increased expression (44):
- CCP110 (centriolar coiled-coil protein 110)
- AGR2 (anterior gradient 2, protein disulphide isomerase family member)
- LSM6 (LSM6 homolog, U6 small nuclear RNA and mRNA degradation associated)
- CXCR4 (C-X-C motif chemokine receptor 4)
- E2F2 (E2F transcription factor 2)
- HBB (hemoglobin subunit beta)
- APBB2 (amyloid beta precursor protein binding family B member 2)
- HBA1 (hemoglobin subunit alpha 1)
- TLCD3A (TLC domain containing 3A)
- SLC25A4 (solute carrier family 25 member 4)
- COMP (cartilage oligomeric matrix protein)
- SP3 (Sp3 transcription factor)
- REV1 (REV1 DNA directed polymerase)
- CDT1 (chromatin licensing and DNA replication factor 1)
- CNRIP1 (cannabinoid receptor interacting protein 1)
- OXCT1 (3-oxoacid CoA-transferase 1)
- TMEM131L (transmembrane 131 like)
- GLI2 (GLI family zinc finger 2)
- SPTSSA (serine palmitoyltransferase small subunit A)
- UFSP2 (UFM1 specific peptidase 2)
- MEN1 (menin 1)
- RNF111 (ring finger protein 111)
- SPCS3 (signal peptidase complex subunit 3)
- EFNA4 (ephrin A4)
- PHKA1 (phosphorylase kinase regulatory subunit alpha 1)
- ELF2 (E74 like ETS transcription factor 2)
- SQOR (sulfide quinone oxidoreductase)
- CBR4 (carbonyl reductase 4)
- EAPP (E2F associated phosphoprotein)
- ZNF239 (zinc finger protein 239)
- MED28 (mediator complex subunit 28)
- METTL4 (methyltransferase 4, N6-adenosine)
- EXPH5 (exophilin 5)
- RSBN1 (round spermatid basic protein 1)
- ACAD8 (acyl-CoA dehydrogenase family member 8)
- PSRC1 (proline and serine rich coiled-coil 1)
- EDN1 (endothelin 1)
- NREP (neuronal regeneration related protein)
- DDB1 (damage specific DNA binding protein 1)
- NR3C2 (nuclear receptor subfamily 3 group C member 2)
- AARSD1 (alanyl-tRNA synthetase domain containing 1)
- GSTZ1 (glutathione S-transferase zeta 1)
- CENPC (centromere protein C)
- MMP1 (matrix metallopeptidase 1)

Decreased expression (32):
COG7 RNF167 BAG3 CCNB1 SNCA RALGDS RNF125 RBM34 TRMT2B BASP1 ANKRD10 GZMM CERT1 BABAM2 RNF19A CYP2W1 CORO1C POLL SCNN1B ATP8B1 KDM3A PTPN7 DCTN5 GRWD1 TBKBP1
NCKAP1L PPBP SQSTM1 NOP2 CXCR3 PRR13 GATC
